Organism: Mus musculus
Source: Enrichr library RNAseq Automatic GEO Signatures Mouse
Set type: genes differentially expressed between conditions of a GEO RNA-seq study

Up-regulated or higher (250):
Mybpc2, Spp1, Inhbb, Cd276, Krt4, Socs3, Ppm1j, Krt19, Panx1, Prr16, Spock2, Cd14, Ahnak, Cdh3, Il6, Clca3a2, Stat3, Galnt12, Nfkbiz, Ms4a7, Tgfb3, Ctnnd2, Aldh1a1, Tlr8, Klf6,
Mboat1, Slc38a4, C1qc, Sprr2g, Ccn4, Basp1, Clcf1, Gpr176, Gm8494, Cxcl2, Havcr1, Adgrg6, Adamts2, Dapp1, Col11a1, Mcoln3, Clec4n, B4galnt2, Runx1, Fblim1, Hs6st2, Ncf1, Mfap4, Serpinb6b, Pdgfrl,
Themis3, Hap1, Krt18, Ppfia4, Egr2, Col5a2, Tmem98, Apobec3, Stra6l, Cacna1g, Fam110b, Trpv6, Tcp11, Scn8a, Tlr13, Elavl4, Foxj1, Clu, Mmp7, Krt80, Adam8, Mex3a, Dsc2, Krt17, Cfap44,
Kif1a, F3, Fam167a, Eln, Megf6, Ctsc, Ms4a6d, Rgs16, Gabrp, Lif, Serpina10, Csf1, Ctxn1, Psrc1, Aoc1, Itgb4, Birc3, Cp, Mfap5, Sting1, S100a14, Npsr1, Hacd4, Sytl2, Sdf2l1,
Npy2r, Anxa1, Cd44, Prrg4, Cdk14, C1qa, Scara3, Sorcs2, Chrnb1, Lyz2, Ncam1, Cfi, Ramp1, Arhgap36, Oas2, Clec4a2, Ttc39a, Ttll6, Flnc, Mrc1, Ripk3, Col17a1, Il1r2, Arhgef4, Nckap1l,
Dcdc2a, Il34, Styk1, Cxcl17, Mbp, Cldn3, Wnt2, Samd14, Golm1, Il1r1, Lgals7, Adgre1, Plp2, Raet1d, Hmcn1, Col8a2, Col12a1, Mxra7, Cd300c2, Mal2, Sox4, C1qb, Ntf5, Slc7a1, Klc3,
Fbn1, Junb, Tgfb2, Meltf, Rgs10, Lgi2, Alox5ap, Scx, Il18r1, Klrb1b, Ajuba, Tmem158, Lcn2, Gm10343, Clca3a1, Bnipl, Ccl20, Clec4a1, Nkd2, Msln, Fkbp1b, Fras1, Tead2, Cavin1, Krt14,
Fcgbp, Glipr2, Nfkb2, Edaradd, Nt5c1a, Tpm1, Il36a, Stk33, Ppp2r2c, Wnt9a, Prrg3, Tnfsf8, Bcam, Ms4a6b, Asphd2, Slc25a24, Eif5al3-ps, Frzb, Camkk2, Hpcal4, Rimklb, Ahnak2, Adcy7, Ckap4, Fjx1,
Samd5, Thy1, Neurl1a, Igfbp2, Ephb6, Cdkn2a, Spink12, Lamc2, Edn1, Dnaaf3, Lgals3, Ms4a6c, Npy6r, Coro2a, Krt20, Fgd3, Prss23, Aldh18a1, Il1rl2, Pdpn, Col8a1, Pcyt1b, Dpysl5, Mmp14, Lrrtm1,
Cxcl1, Gcnt4, Hspb8, Rab44, Cldn4, Ccr1, Slc27a6, Gxylt2, Timp1, Nipal1, Clec4a3, Lpcat2, Itgam, Sbspon, Wnt7a, Ctss, Ankrd1, Elf3, Arl4c, Ptgfrn, F13a1, Tyrobp, Eda2r, Gpr161, Igdcc3

Down-regulated or lower (250):
Ca12, Mcur1, Prkcz, Cyp2j11, Cckar, Slc60a1, Hykk, Acmsd, Nap1l5, Pdzk1, Fbxo40, Atp6v1g3, Idh2, Ldhb, Fabp3, Lrrc66, Slc67a1, Hdhd2, F13b, Cxcl12, Ppp1r1a, Fnip2, Acox2, Ddo, Hmcn2,
Ndrg2, Fxyd2, Cpne4, Tyw3, Pgam2, Macrod2, Dmgdh, Calb1, Slc16a4, Dnajc6, Acss1, Ptpru, Sardh, Coasy, Nepn, Cbs, Hsd3b2, Abat, Agtr1a, Cpt1b, Lrrc52, Tek, L3hypdh, Tmem174, Nccrp1,
Albfm1, Xpnpep1, Enpp2, Pfn3, Xylb, Ass1, Mreg, Grin3a, Acot3, Magix, Slc30a2, Slc6a20b, Klk1b27, Fancd2os, Me1, Ank2, Klk1, Dglucy, Akr7a5, Acat1, D630023F18Rik, Cideb, Gabrb3, Nlrp6, Fah,
Ugt2b34, Slc13a2, Fmo4, Trpv3, Cyfip2, Pah, Atp4a, Ptger3, Igfbp5, Aqp11, Mthfd1, Smim24, Paqr9, H2ac19, Msra, Slco2b1, Sord, Gatd3a, Snx29, Gcsh, Cpeb3, Ren1, Nkiras1, B3galnt1, Pmpcb,
Gys2, Nox4, Tbx10, Dlec1, Slc25a35, Papss2, Sypl2, Elavl3, Fgfr4, Ptpdc1, Slc34a1, Wnt8b, Pccb, Pbld2, Mylk3, Lpl, Dusp15, Slc6a19, Syn2, Suox, Slc34a3, Slc25a16, Aco1, Mtfp1, Lrmda,
Ppp1r16b, RP23-234F23.1, Pcca, Sfxn5, Pex5l, Unc45b, Bpnt1, Clec2h, Slc16a5, Klk1b24, Slc46a1, Aco2, Slc22a6, Neu2, Ndufa10, Slc5a11, Podxl, Ckb, Fam13a, Miox, Cyb5a, Oxct1, Mccc1, Pvalb, Mrpl12,
Bkgd, Wnk4, Ppp1r1b, Hhatl, Ca8, Pcsk6, Ddrgk1, Cyp2a5, Tango2, Lpar3, Gm5424, H2bc4, Zfp672, Tuba4a, Dao, Gnpda1, Fmo2, Clcnka, Adss1, Mgat3, Ubiad1, Bcat2, Slc5a2, Iyd, Ggt1,
Fbp1, Aldh5a1, Fam151a, Slc4a1, Ndufb10, Cgref1, Eci3, Coq9, Mansc4, Lyplal1, Tsku, Ecm1, Idh3g, Dlst, Abcb6, Afm, Bckdha, Gpr137b, Lin7a, Atp6v1c2, Tmt1a2, Acp6, Ctnna2, Nnt, Idh3b,
Slc25a19, Perm1, Fads6, Slc16a7, Tcn2, Chchd3, Abhd3, Dio1, Atp5f1a, Acss2, Dpyd, Srr, Acot11, Bcar3, Slc10a5, Kcnt1, Ush1c, Slc47a1, Hsd3b8, Enpp6, Prss8, Sucnr1, Ankrd33b, Acsm2, Haao,
Dnajc19, Hpd, Ndufb3, 4833439L19Rik, Fa2h, Ca4, Gm28845, Glyctk, Plcd4, Dpys, Galm, Sult1c2, Osgin1, Baiap3, Pygl, Aspdh, Ahcyl2, Hadh, Gatm, Kcne4, Ivd, Cd300lg, Aldh8a1, Tlcd1, Shmt2

Set: Generation Pkd2 Mutant Kidneys GSE69556 2
Study: GSE69556
